CRCGN012_HEPG2_24H:C07
Homo sapiens, Harmonizome dataset Carcinogenome Chemical Perturbation Carcinogenicity Signatures

pentachlorophenol 39.4 um perturbation at 24 h in HEPG2 (Carcinogenome)

Set type: small molecule perturbation
Association: gene-small molecule perturbation associations by differential expression of gene following small molecule perturbation
Measurement: gene expression by L1000 assay

Increased expression (110):
- CDPF1 (cysteine rich DPF motif domain containing 1)
- TIMP2 (TIMP metallopeptidase inhibitor 2)
- VAT1 (vesicle amine transport 1)
- PLS1 (plastin 1)
- MLLT11 (MLLT11 transcription factor 7 cofactor)
- SQOR (sulfide quinone oxidoreductase)
- MVP (major vault protein)
- E2F2 (E2F transcription factor 2)
- TXNRD1 (thioredoxin reductase 1)
- PPARG (peroxisome proliferator activated receptor gamma)
- DRAP1 (DR1 associated protein 1)
- ABHD4 (abhydrolase domain containing 4, N-acyl phospholipase B)
- RAP1GAP (RAP1 GTPase activating protein)
- CNPY3 (canopy FGF signaling regulator 3)
- NR1H2 (nuclear receptor subfamily 1 group H member 2)
- KIFBP (kinesin family binding protein)
- LCN2 (lipocalin 2)
- ZFP36 (ZFP36 zinc finger CCCH-type)
- RFNG (RFNG O-fucosylpeptide 3-beta-N-acetylglucosaminyltransferase)
- ID2 (inhibitor of DNA binding 2)
- SMAD3 (SMAD family member 3)
- MINDY1 (MINDY lysine 48 deubiquitinase 1)
- CYTH1 (cytohesin 1)
- SRC (SRC proto-oncogene, non-receptor tyrosine kinase)
- INPP1 (inositol polyphosphate-1-phosphatase)
- UGDH (UDP-glucose 6-dehydrogenase)
- LPGAT1 (lysophosphatidylglycerol acyltransferase 1)
- STAP2 (signal transducing adaptor family member 2)
- IKBKE (inhibitor of nuclear factor kappa B kinase subunit epsilon)
- CLPX (caseinolytic mitochondrial matrix peptidase chaperone subunit X)
- ANO1 (anoctamin 1)
- IDE (insulin degrading enzyme)
- HSD17B11 (hydroxysteroid 17-beta dehydrogenase 11)
- POLD4 (DNA polymerase delta 4, accessory subunit)
- CHN1 (chimerin 1)
- DUSP6 (dual specificity phosphatase 6)
- PRR15L (proline rich 15 like)
- HERC6 (HECT and RLD domain containing E3 ubiquitin protein ligase family member 6)
- STX4 (syntaxin 4)
- ACOT9 (acyl-CoA thioesterase 9)
- SPDEF (SAM pointed domain containing ETS transcription factor)
- SQSTM1 (sequestosome 1)
- GLRX (glutaredoxin)
- RSU1 (Ras suppressor protein 1)
- NFATC4 (nuclear factor of activated T cells 4)
- STK10 (serine/threonine kinase 10)
- MSRA (methionine sulfoxide reductase A)
- KDM3A (lysine demethylase 3A)
- SYNE2 (spectrin repeat containing nuclear envelope protein 2)
- TNFRSF21 (TNF receptor superfamily member 21)
- HMOX1 (heme oxygenase 1)
- CGRRF1 (cell growth regulator with ring finger domain 1)
- ABCC5 (ATP binding cassette subfamily C member 5)
- ANO10 (anoctamin 10)
- CRYZ (crystallin zeta)
- PTK2 (protein tyrosine kinase 2)
- CCDC86 (coiled-coil domain containing 86)
- NANOS3 (nanos C2HC-type zinc finger 3)
- AXIN1 (axin 1)
- DYNLT3 (dynein light chain Tctex-type 3)
- NOSIP (nitric oxide synthase interacting protein)
- FOSL1 (FOS like 1, AP-1 transcription factor subunit)
- DNAJB2 (DnaJ heat shock protein family (Hsp40) member B2)
- VGLL4 (vestigial like family member 4)
- NFKBIA (NFKB inhibitor alpha)
- PRKCD (protein kinase C delta)
- GPER1 (G protein-coupled estrogen receptor 1)
- TIPARP (TCDD inducible poly(ADP-ribose) polymerase)
- ATF3 (activating transcription factor 3)
- LPAR2 (lysophosphatidic acid receptor 2)
- RPP38 (ribonuclease P/MRP subunit p38)
- RALB (RAS like proto-oncogene B)
- POLR1D (RNA polymerase I and III subunit D)
- NUDT9 (nudix hydrolase 9)
- IFI35 (interferon induced protein 35)
- KCNK1 (potassium two pore domain channel subfamily K member 1)
- SLC35A3 (solute carrier family 35 member A3)
- IGFBP3 (insulin like growth factor binding protein 3)
- BAG3 (BAG cochaperone 3)
- BMP4 (bone morphogenetic protein 4)
- IKZF1 (IKAROS family zinc finger 1)
- INPP4B (inositol polyphosphate-4-phosphatase type II B)
- YIPF3 (Yip1 domain family member 3)
- FAM50A (family with sequence similarity 50 member A)
- ETFB (electron transfer flavoprotein subunit beta)
- DOCK1 (dedicator of cytokinesis 1)
- MAD2L1BP (MAD2L1 binding protein)
- BYSL (bystin like)
- HMG20B (high mobility group 20B)
- LGALS3BP (galectin 3 binding protein)
- DSG2 (desmoglein 2)
- ARFGAP3 (ARF GTPase activating protein 3)
- ADO (2-aminoethanethiol dioxygenase)
- TLK2 (tousled like kinase 2)
- CDK7 (cyclin dependent kinase 7)
- SERPINB6 (serpin family B member 6)
- CCP110 (centriolar coiled-coil protein 110)
- SKIC2 (SKI2 subunit of superkiller complex)
- GRB10 (growth factor receptor bound protein 10)
- SH3GLB1 (SH3 domain containing GRB2 like, endophilin B1)
- H2BC12 (H2B clustered histone 12)
- ANXA9 (annexin A9)
- CISD1 (CDGSH iron sulfur domain 1)
- SUN2 (Sad1 and UNC84 domain containing 2)
- DENND5A (DENN domain containing 5A)
- SLC16A5 (solute carrier family 16 member 5)
- PDE8A (phosphodiesterase 8A)
- SLC44A4 (solute carrier family 44 member 4)
- STAT6 (signal transducer and activator of transcription 6)
- MMAB (metabolism of cobalamin associated B)

Decreased expression (136):
ISOC1, SLC7A5, CCNB1, SLC35F2, DNAJA3, CDC20, PSRC1, IARS2, CDK1, MELK, CCNA2, ZW10, PLK1, ARID5B, SLC25A13, SUV39H1, UBE2C, AURKB, POLE2, LSM6, MYBL2, PLEKHJ1, HAT1, TCTN1, POLR1A,
TMEM97, YKT6, HMGCS1, GLOD4, ZDHHC6, BIRC5, HSPB1, CCNB2, STMN1, TOP2A, PECR, NUP85, RPS4Y1, ADI1, CHEK2, FIRRM, BIRC2, PSMG1, NFIL3, MIS18A, NUP93, CNDP2, AURKA, MAP7, LDHD,
DHX29, RPIA, TCERG1, NCAPG2, OXA1L, GDPD5, PIK3R4, SMC4, TRIB3, GNAS, HMGCR, LSM5, TERT, RFC3, ASF1B, MRPS33, CDCA8, DSCC1, HACD3, RFC4, NIF3L1, ENOPH1, LAGE3, CTCF, CDK4,
CPSF4, MOCS2, RFC5, PARP2, PARP1, FOXM1, HMGA2, CCNE1, KRT34, S100A8, TTK, KIF15, CHI3L1, SPRR1B, RPL34, HERPUD1, USP1, CENPE, C2CD5, SSPN, CCDC15, MAGI1, B4GAT1, NCAPD2, CEBPA,
HMGN2, HMMR, NT5DC2, OAZ2, TRMT5, SPDL1, KRT5, RNASE7, GTF2A2, ZNF83, IL24, PEG10, SOAT2, TMED9, FDFT1, TMEM186, UNC50, MAD2L1, KRT6A, MSMO1, FBXO5, RYR3, TLE1, TRIP13, FGFR4,
NUCKS1, PSMD6, RUBCNL, CDC25A, NUDT1, APOA1, LBR, TBC1D31, MLEC, BLMH, SLC37A4
